Organism: Homo sapiens
Source: Enrichr library LINCS L1000 Chem Pert
Set type: genes differentially expressed after treatment with a drug or compound
Resource: https://clue.io/

Up-regulated or higher (83):
- APOE (apolipoprotein E)
- FOXRED2 (FAD dependent oxidoreductase domain containing 2)
- ADCY2 (adenylate cyclase 2)
- DRD2 (dopamine receptor D2)
- DBH (dopamine beta-hydroxylase)
- ARID5A (AT-rich interaction domain 5A)
- SMC1A (structural maintenance of chromosomes 1A)
- EMC7 (ER membrane protein complex subunit 7)
- UBE2C (ubiquitin conjugating enzyme E2 C)
- NAXD (NAD(P)HX dehydratase)
- C5 (complement C5)
- SNCA (synuclein alpha)
- C11ORF48
- RBM15B (RNA binding motif protein 15B)
- ARHGAP28 (Rho GTPase activating protein 28)
- ATP1A1 (ATPase Na+/K+ transporting subunit alpha 1)
- DNTTIP2 (deoxynucleotidyltransferase terminal interacting protein 2)
- ADARB1 (adenosine deaminase RNA specific B1)
- CA14 (carbonic anhydrase 14)
- DCAF10 (DDB1 and CUL4 associated factor 10)
- CYP2W1 (cytochrome P450 family 2 subfamily W member 1)
- TAF4 (TATA-box binding protein associated factor 4)
- THAP11 (THAP domain containing 11)
- DYNC2LI1 (dynein cytoplasmic 2 light intermediate chain 1)
- NPEPL1 (aminopeptidase like 1)
- AAK1 (AP2 associated kinase 1)
- CTF1 (cardiotrophin 1)
- ERLIN1 (ER lipid raft associated 1)
- AURKA (aurora kinase A)
- EIF4B (eukaryotic translation initiation factor 4B)
- CPD (carboxypeptidase D)
- COL4A3 (collagen type IV alpha 3 chain)
- PCLAF (PCNA clamp associated factor)
- STX1A (syntaxin 1A)
- COL8A2 (collagen type VIII alpha 2 chain)
- JUN (Jun proto-oncogene, AP-1 transcription factor subunit)
- ATP2B1 (ATPase plasma membrane Ca2+ transporting 1)
- CACYBP (calcyclin binding protein)
- PLCE1 (phospholipase C epsilon 1)
- REEP4 (receptor accessory protein 4)
- PTK2B (protein tyrosine kinase 2 beta)
- ASS1 (argininosuccinate synthase 1)
- CDHR1 (cadherin related family member 1)
- MAIP1 (matrix AAA peptidase interacting protein 1)
- AK2 (adenylate kinase 2)
- NOTCH1 (notch receptor 1)
- ANP32A (acidic nuclear phosphoprotein 32 family member A)
- TRIM13 (tripartite motif containing 13)
- CCND1 (cyclin D1)
- LRPAP1 (LDL receptor related protein associated protein 1)
- SLC27A3 (solute carrier family 27 member 3)
- PHKB (phosphorylase kinase regulatory subunit beta)
- REX1BD (required for excision 1-B domain containing)
- MNAT1 (MNAT1 component of CDK activating kinase)
- CUL9 (cullin 9)
- CROCC (ciliary rootlet coiled-coil, rootletin)
- L1CAM (L1 cell adhesion molecule)
- IL22RA1 (interleukin 22 receptor subunit alpha 1)
- ADH5 (alcohol dehydrogenase 5 (class III), chi polypeptide)
- EPOR (erythropoietin receptor)
- CEP76 (centrosomal protein 76)
- CLDN7 (claudin 7)
- CPED1 (cadherin like and PC-esterase domain containing 1)
- SOX11 (SRY-box transcription factor 11)
- CEP72 (centrosomal protein 72)
- GRID2 (glutamate ionotropic receptor delta type subunit 2)
- CDH3 (cadherin 3)
- PROM1 (prominin 1)
- CCL25 (C-C motif chemokine ligand 25)
- APEH (acylaminoacyl-peptide hydrolase)
- PAX4 (paired box 4)
- ATP2C1 (ATPase secretory pathway Ca2+ transporting 1)
- ATXN10 (ataxin 10)
- NOS3 (nitric oxide synthase 3)
- UNC93B1 (unc-93B1 regulator of TLR signaling)
- CBLL1 (Cbl proto-oncogene like 1)
- FBXO9 (F-box protein 9)
- AP2S1 (adaptor related protein complex 2 subunit sigma 1)
- EN1 (engrailed homeobox 1)
- NOSIP (nitric oxide synthase interacting protein)
- ASRGL1 (asparaginase and isoaspartyl peptidase 1)
- CARMIL1 (capping protein regulator and myosin 1 linker 1)
- COL1A1 (collagen type I alpha 1 chain)

Down-regulated or lower (19):
- SNHG20 (small nucleolar RNA host gene 20)
- CAPNS1 (calpain small subunit 1)
- CLDN11 (claudin 11)
- RECK (reversion inducing cysteine rich protein with kazal motifs)
- DDX3X (DEAD-box helicase 3 X-linked)
- FMO5 (flavin containing dimethylaniline monoxygenase 5)
- HLA-DMA (major histocompatibility complex, class II, DM alpha)
- ITCH (itchy E3 ubiquitin protein ligase)
- CD84 (CD84 molecule)
- IL12A (interleukin 12A)
- B4GALT1 (beta-1,4-galactosyltransferase 1)
- AGPAT1 (1-acylglycerol-3-phosphate O-acyltransferase 1)
- ADAM17 (ADAM metallopeptidase domain 17)
- EED (embryonic ectoderm development)
- MAPKAPK2 (MAPK activated protein kinase 2)
- COPB2 (coat protein complex I subunit beta 2)
- ACTR5 (actin related protein 5)
- DCAF8 (DDB1 and CUL4 associated factor 8)
- DDR1 (discoidin domain receptor tyrosine kinase 1)

Set: CPC019 PC3 6H-BRD-K08448573-10.0
